Organism: Homo sapiens
Source: Enrichr library L1000 Kinase and GPCR Perturbations
Set type: genes differentially expressed after knockdown, knockout, mutation or overexpression of the named gene
Resource: https://clue.io/

Up-regulated or higher (300):
NR2E3, TIE1, DRD2, NRAP, LINC01558, OR2H1, ASMTL, GOLGA8G, CLCN4, CSH1, PACS1, A4GALT, KIAA1661, LRRC41, CAMK2A, RCVRN, A4GNT, GPC1, USP53, TRPC6, DIAPH3, TRPC3, EDA, PCDH11X, TEX13B,
CD93, MAML3, DNAH3, GRM3, ETV3, TCP10L, LOC100131532, DGKQ, SRPK3, KCNC1, TBX5, CNGB1, LOC729164, ZNF682, TBX1, OR7C1, NR5A2, TAF13, EPM2A, KCNV2, ACVRL1, UBR2, IFT22, PARVA, CDKL1,
LMO7, POM121L2, NR1I3, SLC4A3, SCNN1D, APOBEC2, GHRHR, GRIP1, ZNF701, PTPRB, CTNS, CD84, SEMA3D, BLTP1, LCOR, FIP1L1, GARNL3, JOSD1, ERC1, RUNX2, PSMC5, WNK1, PCDHB8, PDPR, ILRUN,
GRHL2, ARHGEF4, NOVA2, RING1, CUL3, GFM1, MYO3A, UBXN2B, MTCL2, PSG11, CLSPN, DGKG, FNDC11, GNAT2, VAV2, IKZF3, FBXO38, HCG4B, GNB3, SLC9A2, CYP11B1, RGR, MICOS10P1, IL4R, GRID2,
RAD50, NPHP1, ATXN8OS, ANKRD1, ZNF221, FOXH1, AVPR2, KCNA1, H2BC21, ZNF674, ARL14, SUGP2, G6PC2, KCNB2, TAS2R8, TANK, TEX12, ATRNL1, NEUROG3, PRRG3, OR11A1, BCL2L11, CEP41, PVT1, GRIN2D,
PTTG2, ZNF407, DYSF, DOK3, SCN3B, ESM1, MTRF1L, ADRA2B, OR7A10, PLVAP, IMPG1, PLA2G4C, CNNM1, H3C1, PRODH, MINDY2, KAT6B, SEMA6A, TRPM6, CSHL1, ACVR1B, TMSB4Y, FCGR1A, TAS2R14, CLASP2,
E2F2, EPHA1, PSG3, RNF185, GABRA4, THAP9, MAP3K20, MYB, TAS2R3, FETUB, RAB6B, VENTX, GABRB1, EPOR, AIPL1, ACKR4, GUCA2B, COL8A1, ALX4, HNRNPA3P1, PPBPP2, CREB3L2, IL36R, IGFBP5, CCDC102B,
COBL, CSH2, FRMD4B, PTGDR2, PADI4, PBOV1, PRDM5, PTPRF, ENTPD3, C9ORF38, AGBL2, MID2, ATP2B2, TBC1D8B, DNAJC28, DLGAP2, RHO, MIP, SIRPA, IGF2-AS, EML2, LOC100127886, LYRM9, PLA2G4A, FCGR2B,
INE1, ADCY9, EFHD1, SIPA1L1, IQCH, CFAP46, GLE1, HTR7, NR6A1, UEVLD, FLJ11292, MRPS11, PMM2, SLC11A1, DUX4L8, STXBP5L, TACR1, HR44, LINC00588, PEX5L, PDE12, ZNF440, HTR4, LOC100130354, CD207,
THPO, GP5, MED20, ST8SIA3, HRH4, VENTXP1, PRO2964, DSPP, ICOSLG, SLC27A6, FLAD1, GABRB2, SMAD5-AS1, OR2W1, MAGOH2P, PAPPA2, EPB41L4A-DT, HECW1, AVPR1A, MKNK1, ZNF549, CFAP68, APOL5, CILK1, NSUN7,
BMP3, H3C12, DSCR4, PDE5A, MYOM1, PPP1R37, ANGPT2, PPP2R3B, TMEM8B, ANKRD53, BTBD8, PAX4, LINC00474, PF4V1, NCOA3, TFDP3, GPR75, PHIP, TNFSF18, NAG18, TRHR, LOC220077, BPESC1, MTMR10, ASCL3,
MBD1, LMAN2, HS6ST1, TRPC2, APOBR, ZNF43, NR5A1, PCDHA6, CHD2, POLR2J4, SARDH, NCR2, DNAJC4, MGC13053, PLA2R1, ATXN3, HIF1A, RAB40A, OR10H3, FN3K, PEX12, HS3ST3B1, TNNI3K, LDLRAD4, ERCC4

Down-regulated or lower (300):
LRCH4, MSL3, RAB3A, CNOT1, FUT7, TAGLN2, LOC730227, OAZ1, PRL, RPL23, SMAGP, SPEF1, CHEK2, PHLDB1, LPCAT4, C14orf93, CDK1, DPAGT1, GOLGA2P5, SARS2, ZDHHC24, NSF, ERCC3, ATP12A, MIF,
EGLN1, TRPM8, DBH, RPRD2, ENTPD2, PGK2, BORCS6, GZMM, TRMT5, SLC35A5, SAP30, RPP38, RHPN1-AS1, MTF1, TXN2, PANK4, GSK3A, AP1G2, APOL2, DNM1, SMG5, EXOSC2, OSBPL10, IGH, NDUFAF3,
ELOA, MARK4, RAP2C, SPTAN1, ARFGAP2, ABCB8, SSNA1, RMND5A, GLYR1, EXOG, CFAP70, YJU2, GPRIN2, GPKOW, EFHD2, DDB1, SNIP1, TUFM, SAP18, ROPN1B, IFNB1, LMTK1, ANAPC13, NUP188, TRIM21,
SMARCC2, AMBRA1, NOL6, PDE3A, RNPS1, SCCPDH, IKZF4, DPH2, RPS28, CEP85, DOLPP1, ATOSB, GPBP1L1, CLTA, NUDCD3, ATXN2L, ERG28, MAP3K14, GIT1, USP32, RPN1, IKBKG, SPHK2, GNAS, SIRAL2,
MTMR4, NUDT21, HOXB3, CBX3, FABP2, ABCB9, DAG1, FZR1, PQBP1, NME1, RNPEPL1, UPF1, CCNF, CDKN1C, CLSTN1, B9D2, ZNF212, EXT2, PLEKHM1, CHAD, IRF3, TMEM161A, KCNC2, TMEM87A, CD46,
TWF2, CYB561D2, OLFML3, ARCN1, S100PBP, URM1, ETNK2, HSBP1, PTP4A1, TUBA1B, CALML4, NOL8, QDPR, RHEB, RBM4, LRP10, ARPC5L, EXOSC7, RBP3, SBNO1, TRAF2, SLC13A2, LAX1, TBC1D10B, TARBP1,
SHARPIN, PTAFR, ARIH2, AEN, TCERG1, TNFRSF12A, TRBC2, SRRM1, ZNF638, SFT2D2, ATG2B, SUB1, DTX2, RPS2, RNF40, CNIH3, SPG7, RPS6, SGPP1, CENPS, NISCH, MBNL1, KHDRBS1, PSMB8, YBX3,
HAUS4, CAB39, HELZ, KPNA3, SEC61A1, NDUFS1, PSMB5, MLXIPL, BRMS1, ELOVL1, SF3B3, EMD, MALT1, CDC37L1, AKIRIN1, DCP1A, ITGA10, LETMD1, ZC3HAV1, EYA3, MIS12, IL3, TPI1, MRPS33, DGUOK,
DDT, SPTBN2, PIGQ, RHBDD3, NOSIP, TMED9, CDK2AP1, ADAMTS3, GALNT1, CITED1, ARHGAP17, RPL15, SKIC2, SDAD1, SH3BGRL3, SNX6, LINC03124, PRC1, SH3BP1, MGST2, ATP5PF, SLC44A4, ALKBH4, CEBPZ, ZNF512B,
KIF2C, COPB2, CELSR3, CIAO3, TM9SF1, SRSF4, DESI2, CRYGC, MAX, FBXW2, RPL37, GTF3C1, THADA, ZNF484, CRYGD, UTP18, KDM4A, VCPKMT, ATF7IP, PIK3R4, BMS1, PUS1, SNRPG, REST, P3H4,
GDI2, SPRY1, CCNJ, SLC52A2, PRKY, KSR1, TUBB, AHCTF1, TUBA1C, NUP98, MED6, GOLGA5, NELFB, UMPS, INSL4, ZDHHC7, NIN, P4HA1, SQSTM1, CDC25B, ZSCAN5A, SLC6A2, MED8, GDAP1L1, SFRP5,
RPL13A, CERS2, INTS5, LAP3, SREBF2, THOC7, PSMF1, LRP5L, ALG5, DYNC1LI1, PNMA2, CORO7, AAAS, CTF1, UXS1, SLC22A3, TCF25, TYW1, TIMM17A, PROS1, ARPC1B, TMEM186, CLN6, PAK4, QTMAN

Gene list: GPR110 knockdown 96h A375
